Perturbed factor: HES1 (DataSet_01_266)
Species: Homo sapiens
Database: KnockTF
Method: differential expression after knockdown or knockout of a transcription factor or cofactor; direction is not given

Most changed genes, in the source's order (500):
MFAP4, FOS, EGR1, TMEM71, SNORA28, TSPAN7, SNORA79, TMEM158, RSPRY1, KLHL28, SNORA51, PABPN1, PRR11, BEST3, NUP153, SNORA12, H2AC19, ATP6V1E1, H2AC18, RGPD8, USO1, RGPD2, SHROOM4, SNORA80E, NDRG1,
TOP3B, LRRC47, ZSCAN4, TIPE1, DVL3, AP1G1, SNORA2B, PCDH19, LAPTM4B, SNORA9, SNORA63, TROAP, TAGLN2, H1-2, LOC644936, TAX1BP3, USP49, CYBA, HMGN4, RNF24, PIF1, RRP1B, AURKA, SNORA67, LRP4,
RPL21, ATF5, CNDP2, DBI, CNN3, STAG3L2, CFLAR, TMEM184B, VPS26B, DCAKD, RYBP, NPM3, HMMR, FLJ43681, H2BC21, OXR1, HBEGF, EXD3, DUSP19, SAC3D1, PCBP3, CST7, ISOC1, NIPSNAP1, PSMD3,
HNRNPA1, TBC1D31, HYOU1, CTDSP2, SCAF8, MCM3, HNRNPL, UBA3, CD6, ASPM, TMED10, SCARNA13, EDEM1, VAT1, ARL2, MED25, CCNB2, PTOV1, LMOD3, IFITM1, MRPS27, LTB, CDC20, MYC, LAX1,
KATNA1, TRAP1, NAGPA, COPG1, UCKL1, SNUPN, CD3G, TBL2, TFDP1, PEPD, ZNF148, USF1, EFTUD2, SCD, PTTG3P, PHB1, PAM, SCARNA21, KARS1, MT1X, SLC71A3P, ESRRA, CCDC88C, RPL23, IER3,
MAL, MFNG, CORO1A, KLHL36, OIP5, SASH3, SLC7A1, IRS2, DEGS1, IER3IP1, ZNF526, ITPKA, KCTD13, NELL2, SACK1D, RPA1, CHMP4B, XPC, RORB, RIPK4, PHGDH, IL27RA, STAG3L3, ASXL1, ITPK1,
EIF3CL, PSMG1, NUP210, S100A4, GGNBP2, GPSM2, YWHAG, NADK, CEP55, PFN1, CD69, CDKN1A, UBR4, SARAF, LIG1, TMEM123, SMARCD2, HSBP1, HSD17B7, PPP1R15A, BMS1P1, SNORD36A, DPY30, CHERP, AHI1,
PDHB, IL7R, NTHL1, DHX33, CLUH, PRRC2A, CCR9, BCL11A, TMEM222, TBPL1, PVRIG, TMX3, LOC100128288, CORO1C, NDC80, ZKSCAN1, CLCN7, HNRNPA3, LOC389765, TNIP1, STIP1, RBM15B, PIK3R2, FAM3A, KLF13,
IFI6, ARL6IP5, POLR2F, KAT2A, NOTCH3, OAZ2, YWHAE, TOMM70, ALG1L1P, SLC2A3, PIP4P2, SLC25A22, SARS1, RAB21, SF3A2, PTMS, CD1A, PIP4P1, CEBPB, CHFR, ARHGEF18, RDH10, MIAT, SGK1, LOC92659,
CES2, ZNF362, BSDC1, SNORA74B, ARPC1A, SUPT6H, MFN2, KIF20B, SND1, TARBP1, MBD4, ZMYND19, FAH, SH3BP5L, KIFC1, IQGAP1, SNX8, ZFP36, MRPL41, HJURP, NKD2, PRC1, JPH1, RPL13, STXBP2,
TMEM106A, LRRFIP1, USP11, JPT1, ATP1A1, IL10RB, SMC4, PARP12, ADAM10, GLUD1, DUSP8, FOXO4, ATF4, IRAG2, STX8, ITGA4, MCTS1, PTTG1, VBP1, SESTD1, DMWD, PDCD6, INTS3, ZFAND2B, PEA15,
FAM27C, SURF6, KATNB1, FLJ25363, SPIN1, EIF4EBP2, ETV6, ZNF786, BARD1, MCM7, FAM133B, PFKM, ABHD17C, TLK1, LOC729603, IPO4, KLHL27, DAPK1, PIMREG, FRAT2, GTF3C1, PPT1, PLAAT4, ITPR3, SNORD104,
RBL2, PASK, CD27, FAM89B, TFAP4, WDR6, RHOC, ACTN4, RPAP1, ZCCHC8, GCA, TMEM94, CLASP2, NARS1, ITGAE, EZH2, TATDN2, CERT1, SHMT2, MCOLN1, PLCG1, IGF2BP3, UBA6, TBC1D7, RPS21,
IMMT, SSBP3, EML3, MTMR6, ULBP2, FKBP11, NDUFV1, TGFBRAP1, IRS1, ZNF219, CABLES2, SRR, GRN, LOC723972, RNH1, PPP1R18, S100A10, NOC3L, INPPL1, KRABD3, ITPRIP, RBM4B, BCKDK, MAN2B1, H2AC20,
PALB2, EIF4G2, ZFYVE26, LCK, RAB8A, MAPKAPK3, SSTR2, ISY1, GDI1, PRKAG1, STIM1, ATG10, NFYC, TARP, DLGAP5, LOC388564, SEMA3E, PPP2CA, COX20, PAPOLA, MGST3, CAB39, RACGAP1, ACIN1, TSPYL1,
SCOC, ARHGEF1, SNORA6, PEF1, FAM149B1, MIR155HG, KLHL12, TENT4B, ARHGEF3, CPT2, BLCAP, SNORA80A, FLJ42627, KIF22, IL32, GLIPR2, GBF1, UGCG, RECQL4, MRPL2, PKMYT1, ANO6, UBE3B, GMNN, BEX3,
HMBOX1, LIN9, IFI27L2, CDKN3, TOX, MRPS34, PYCR2, SRM, PPP4C, MAF1, SELENOW, MGAT1, SLC5A6, MINDY1, TLNRD1, COMMD9, GK, CCNT1, SLC35A4, PIGQ, SAFB, GXYLT2, STK25, SMS, MR1,
WDR19, CCNF, PCMTD2, MAD2L1BP, KCTD9, NPC1, CBX6, MDP1, RPL23AP53, MTHFSD, LOC148413, USP10, EIF4H, SLC29A1, IGFBP2, TBP, TMBIM4, SLC35E1, AQP12B, RPS23, CCDC106, HUWE1, ZNF680, UBE4B, CTPS1,
ABCA1, UBE2L6, HYLS1, GNPDA1, MSN, MESP1, PRAF2, PDE3B, ELK1, VPS37D, DBP, QTGAL, POLA1, BCL2L1, CLEC2D, RPL14, ATXN2, RAG1, SMIM11, CKAP4, CENPA, RB1, DPP3, PSMC3, NANS,
SLC35B2, KAT6A, ACSBG1, GLCCI1, MED27, RELCH, COMTD1, ALPP, CDK5R1, PTDSS1, EDEM2, ARID4B, QTRT1, DDX41, RAB40C, TRIP13, NFE2L1, ZNF549, STAT5B, TP53I13, VPS18, LRRC45, FASTKD4, HDDC2, OCRL
